# 7d DFNa

Organism: Rattus norvegicus
Source: Enrichr library TG GATES 2020
Set type: genes differentially expressed in rat or human cells and tissues after a compound
Resource: https://toxico.nibiohn.go.jp/english/

Genes (41):
Akr1c3l1, Alox15, B4galnt1, Ccnd1, Cela1, Ctdspl2, Ctps2, Dab1, Dgkd, Gadl1, Galnt1, Glyatl2, Hycc2, LOC102546432, LOC102554026, Mcm6, Micall1, Nqo1, Nr3c1, Osgin2, Pold3, Pprc1, Prkag2, Prrc1, Rhobtb1,
RT1-CE5, Rt1-ec2, RT1-T24-4, Rtn4, Slc28a2, Slc39a10, Slco1a6, Slpi, Spire1, Sqor, Trim24, Trim36, Ube2d1, Ubxn8, Usf2, Wfdc2
